Organism: Rattus norvegicus
Source: Enrichr library DrugMatrix
Set type: genes differentially expressed in rat or human cells and tissues after a compound
Resource: https://ntp.niehs.nih.gov/drugmatrix/

Up-regulated or higher (372):
Aadat, Abhd14b, Abhd17c, Acaa2, Acadm, Ackr3, Acox1, Acta2, Adh1c, Adi1, Adss2, Agrn, Agxt2, Ak4, Akr1a1, Akr1b1, Akr7a3, Aldh6a1, Anapc5, Anp32e, Anpep, Anxa5, Arf4, Arid2, Aspg,
Atad1, Atf3, Atp1b1, Atp1b3, Atp5mc2, Atp5pb, Atp6ap2, Atp6v1a, B3GNT1, Bkgd, Bri3, Btbd2, Btg2, Bzw1, C10h5orf15, C17h6orf62-ps1, C1qbp, Calm3, Camta2, Canx, Ccdc47, Ccdc80, Ccn2, Ccni, Cd63,
Cd74, Cdh1, Cdo1, Cebpd, Cela1, Ciapin1, Cib1, Cisd1, Clic4, Clpx, Clta, Cltc, Cmpk1, Cnn3, Cnpy3, Coa5, Col4a1, Col4a5, Copa, Coprs, Cotl1, Cox18, Cox5a, Cpeb4, Cpt1a,
Crem, Crtap, Cryab, Cryz, Cs, Csad, Csrp1, Cstb, Cux1-ps1, Cxcl10, Cxcl16, Cyb5a, Cycs, Cyp4a8, Cyp51, Dazap1, Dcph1, Ddx27, Degs1, Dennd5a, Depp1, Dhtkd1, Dio1, Dlat, Dnaja2,
Dpp4, Dstn, Dusp3, Dusp5, Dusp7, Echs1, Eci3, Eif4a1, Eif4g2, Emc3, Epcam, Ephx1, Ermp1, Etnk1, Ewsr1, Ezr, F3, Fbp1, Fh, Fhl1, Fmnl1, Folr1, Fos, Furin, G0s2,
G6pc1, Gabarap, Gadd45a, Gal, Galnt11, Gamt, Gar1, Gatm, Gclc, Gdi2, Glmp, Glul, Gnai3, Gosr1, Gsr, Gstm1, Gstp1, Gstt3, H1f0, Haao, Hacl1, Hao2, Herpud1, Higd2a, Hmga2,
Hmgcs1, Hmgn1, Hnrnpa1, Hnrnpk, Hsbp1, Hsf1, Id3, Ier2, Ifrd1, Igsf11, Immt, Itgb1, Itm2c, Ivns1abp, Jade1, Jkamp, Jun, Junb, Kansl2, Kctd6, Kdelr1, Khk, Kiaa1191, Pnp, Lamp1,
Lamtor1, Ldha, LOC103690178, LOC120102456, LOC685548, Lrp2, Lrpap1, Lypla2, Macir, Maf1, Map2k1, Marchf6, Mbd6, Mdh1, Mdh2, Mesd, Mfn2, Mgp, Micos10, Mif, Minpp1, Mrfap1, Mrpl52, Msh2, Msrb1,
Mtmr6, Myh9, Ndel1, Ndfip1, Ndrg1, Ndufa3, Ndufaf8, Ndufb11, Ndufs7, Nedd4, Nfe2l2, Nherf1, Nipsnap1, Nme1, Nnt, Npc2, Npm1, Nr0b2, Nr1h4, Nsmce2, Nus1, Olig1, Ostf1, Oxa1l, Pah,
Parp2, Pbld1, Pcbp1, Pck1, Pdk2, Pecr, Per1, Pgam1, Pggt1b, Pgk1, Pgrmc1, Plac8, Plekhb2, Pnpla2, Pnrc1, Pon2, Popdc2, Ppfia4, Ppfibp1, Ppp1cb, Ppp1cc, Ppp2ca, Ppp2r1b, Prdx1, Prelid1,
Psat1, Psma1, Psmd3, Ptcd3, Tep1, Pttg1ip, Pycr2, Pyroxd2, Rab11a, Rab11fip5, Rack1, Rad23b, Rbm39, Rela, Rfk, RGD1561181, Rheb, Rhoa, Rin2, Ripk4, Rmdn3, Rmnd5a, Rnf181, Rnf19a, Rnf5,
Rnps1, Rock2, Rpl10, Rpl29, Rps8, Rraga, RT1-Da, S100a4, Samd4b, Scamp2, Sdcbp, Sdhd, Sec11a, Sec31a, Selenop, Serp1, Sert1, Sik1, Slc19a1, Slc22a2, Slc22a5, Slc25a10, Slc25a25, Slc25a3, Slc25a33,
Slc27a2, Slc37a4, Slc38a2, Slc38a3, Slc6a18, Slc7a7, Slc7a9, Slc9a3, Smagp, Smim14, Smim7, Smpd1, Snw1, Snx3, Snx5, Sod1, Sparc, Spcs3, Spp1, Sptbn1, Srsf11, Srsf5, Stard7, Stmn1, Stradb,
Sumo3, Sypl1, Taldo1, Tcp1, Tff3, Tgm2, Thada, Timcc, Timm17a, Tjp1, Tmbim6, Tmed10, Tmed2, Tmem150a, Tmem252, Tmlhe, Tnfrsf12a, Tns1, Tomm22, Tpm4, Tpt1, Trappc6a, Trim28, Tsc22d1, Tsen34,
Tst, Tubb4b, Txn1, Txnip, Ube2b, Ube2f, Ube2l3, Ubqln1, Ucp1, UGT1A6, Unc5a, Upb1, Uso1, Usp2, Usp5, Vdac2, Vmp1, Wbp2, Zfand6, Zfp354a, Zfp36, Zfp36l1

Down-regulated or lower (228):
Tagln, Tacr1, Ibsp, Chd1l, Cul3, Retsat, Prkra, Rps19, Mrpl41, Sertad1, Acsm2, Tmem176a, Exosc5, Ncbp1, Bckdhb, Acat1, Ltap1, Sars1, Tmed7, Erp29, Mrps30, Prph, Hddc2, Rida, Hspa5,
Paics, Gpx3, Osgin1, Defb1, Son, Mtarc2, RGD1564906, Secisbp2l, Rpsa, Inmt, Anxa1, Pabir1, Nlgn2, Adora3, Laptm4b, Ran, Sat2, Churc1, Bend5, Cdc42, Rbbp7, Dmgdh, Pacc1, Chchd3, Mrps5,
Mtmr11, Ggh, Uba2, Atp5mc3, Atp5mc1, Atp5f1c, Atp6v0b, Lzts2, Exosc4, Scn4a, Pgcka1, Nptxr, Glyatl2, Cdkn1c, Sod2, Psmb4, C5h1orf210, Grhpr, Psma4, Psma6, Oplah, Vps51, Cpd, Bnip3l, Grpel1,
Psma2, Cdc50a, Tspan8, Trappc5, Mrps33, Park7, Slc22a18, Ctsf, Ldhal1, Mccc1, LOC302085, Rab29, Timm13, Acadl, Timm10b, Fth1, Gsta3, Comt, Pccb, Use1, Rps11, Lamp2, Copz1, Rpp14, Rpl23,
Cox7b, Atp5f1a, Fxyd2, Map3k12, Pfdn5, Rnls, Gnmt, Med1, Hspa8, Cmbl, Nfib, C5h1orf174, Ctsh, Rbp1, Capn15, LOC690109, Pop5, Bola1, Thnsl2, Mgmt, Hrg, Ppp3ca, Tbca, Espn, Clic2,
Cops6, Ubl3, Pts, Uqcrh, Marcks, Rab5if, Mrpl43, Rnaset2, Gbe1, Wfdc2, Krt7, Psmc2, Mrps25, Dnpep, Urod, Atp2b1, Rps6, Stt3b, Mrpl45, Glod5, Dcn, Tmem256, Spp2, Mef2a, C18h18orf32,
Uqcc2, Rps17, Atp5mf, Camk2n1, Psme1, Fahd2a, Mpp1, Slc25a30, Washc3, Rpl32, Eef1b2, Gpr21, Nedd8, Ren, Dcxr, Mrpl9, Mrpl16, Mrps23, Lactb2, Tyrobp, Slc22a12, Mmp2, Thap3, Fbln5, Inhbe,
Macrod1, Fgf9, Cog2, Cltrn, Emc10, Banf1, Ikzf5, Alcam, Lamtor2, Commd6, Bbs2, Dao, Sar1b, Ndufb8, Msl2, Gsta2, Rbis, Baz1b, Selenoh, Creg1, Ybx1, Igfbp5, Gadd45gip1, Slc4a4, Psmb7,
Slco1a8, Ndufv2, Tmem223, Pxmp2, Psmb3, Acsl4, Plpp3, Selenof, St3gal6, Rpl12, Lyz2, Cops4, Rrp7a, Mpc1, Mrpl18, Slc7a12, Rpl6, Mxd4, Acy1, Scrn2, Rps10, Atp5f1d, Lage3, Timm10, Mpnd,
Cxcl12, Cxxc5, Polr2f

Gene set: Pyridine-223 mg/kg in Water-Rat-Kidney-1d
